Organism: Homo sapiens
Source: BioGRID ORCS
Library: Avana (CRISPRn, knockout, Cas9)
Format: Pool, negative selection
Genes scored: 17670
Analysis: CERES
Hit criterion: Score.2 (FDR) < 0.05
Study: Meyers RM (2017), PMID 29083409

Hits (2165):
SNRPD1, PSMB3, YARS1, RAN, PSMA3, POLR2L, SMU1, EIF2S1, RPL37, EEF2, SARS1, PSMA6, PSMA1, DBR1, POLR3A, SS18L2, PSMD7, PSMD14, SNRPF, RPL12, YRDC, VCP, RPL18, ETF1, ANKLE2,
CDC123, PHF5A, RPS20, GINS2, SNRNP200, UTP15, RPL23, XPO1, POLR2E, WEE1, HNRNPK, CCT3, PAFAH1B1, LUC7L3, RBM22, DONSON, DTYMK, POLR1C, MYC, MAK16, POLR3B, CDC45, BUB3, NCBP2, DYNLRB1,
KPNB1, UTP4, NARS1, TARS1, RPS11, DPAGT1, LSM2, PRPF19, MASTL, RPL4, TXNL4A, PSMA2, CHAF1B, RACK1, COPB2, POLR2J, TBC1D3C, PUF60, RUVBL1, ATP1A1, POLR2A, XAB2, POLD3, ESPL1, SNRPB,
CHEK1, ALG11, KARS1, ATP6V1B2, SF3A1, TRMT112, INTS11, POLR2I, FARSB, RABGGTB, SPC24, AIRIM, NUDT21, KIF11, RRM2, CDK7, SF3A2, RPS6, CDC16, PPWD1, PSMB6, SRSF2, ATP6V0C, TOP2A, CDK1,
SOD1, DDB1, SF1, RPS9, PRPF8, RFC2, RPS16, RPL27, WDR82, CHMP6, CDCA8, SDE2, NEDD1, PDRG1, TRNT1, BUD31, LTO1, RNGTT, RPL7, RRM1, RPS13, INTS9, EIF2B3, PCNA, VPS25,
POLR3H, PRELID1, MED8, SBDS, NEDD8, SNRPA1, WDR43, SEC13, ATP6V1F, TRAPPC3, PFDN2, POLE, DNAJC17, NUP43, MED30, DUT, DDX49, SF3B3, UBTF, RPL24, RPL14, RPL19, SAE1, COPB1, U2AF1,
MTBP, CLNS1A, SEC61A1, RPL11, FBL, TSR1, PSMA5, GINS1, WDR18, CENPN, CNOT3, ZMAT2, RPS29, HSPA9, RPA1, DHX37, SNRPD2, DDX56, NUP93, RCC1, SFPQ, ATP6V1G1, ANAPC11, PELP1, RUVBL2,
SF3B5, GUK1, RPL5, GPN1, TRPM7, AARS1, PPP2R1A, ATP2A2, MED11, EIF4A1, NCBP1, DDX55, UBL5, SSU72, LRR1, COPA, SNU13, DHDDS, PSMA4, LSM8, SRSF3, LYRM4, KRAS, GTF2B, CDC20,
NAA50, PPP1R12A, CDC23, POLR1A, TUBB, CLTC, RPL18A, GEMIN5, GGPS1, CARS1, OSGEP, SF3B4, POLR3F, URB1, MTREX, RPL10A, EIF1AD, CDC5L, NIP7, SNAPC1, MTOR, RPL9, DDX54, ADSL, TFRC,
CIAO3, TUBGCP2, FAU, CENPW, ELOB, PRPF38A, DNM2, PRMT1, RPL3, POLR2B, PSMD6, TBC1D3H, CDC27, ECD, BUD23, SNRPC, SNRPE, PRC1, TIMELESS, TXN, PSMD3, RRP12, ATP6V0B, PRPF31, RBM14,
XRCC6, ACTL6A, RPS15A, EIF3A, AURKB, RSL24D1, POLE2, PSMB4, GPN2, RABGGTA, USP36, NDC80, ZPR1, DHX8, SUPT6H, PMPCA, CTCF, RPL17, EIF3G, ECT2, RBM8A, UBE2M, EIF3I, IARS1, POP5,
METTL16, CDC7, PLK1, TRAPPC1, ISCU, PRIM1, NACA, TCP1, BUB1B, CPSF1, CCT4, HARS1, PGD, TNPO3, BIRC5, SRBD1, PWP2, PSMC3, RFC3, QARS1, SMC2, NUP133, CRCP, EXOSC8, CHD4,
U2AF2, MMS22L, RNPC3, PSMB2, PSMG4, SRP54, WDR55, RPL32, MED1, DYNC1I2, ALDOA, GMPS, BYSL, TRRAP, SRSF7, RPP21, COPS6, CLP1, TUT1, RPLP0, TAF6, RPS19, NMD3, PRPF38B, WDR12,
CAPZB, PSMD13, TTC27, RPS8, PRELID3B, CSNK2B, NUF2, DHX33, RPS17, VHL, NSF, CSE1L, PFDN6, CDK9, ERH, EIF3CL, NOP58, SEH1L, TBCB, PSMA7, POLR3K, CHMP2A, RPAIN, BRF2, NCAPG,
UXS1, RPL8, ISY1, MDN1, POLR2G, SPOUT1, EFTUD2, PSMD4, THOC7, TANGO6, SACM1L, MCM5, WBP11, MARS1, CENPK, MCM2, ARIH1, NUP85, PAK1IP1, CFAP298, IK, MED4, EIF4A3, SNRPG, DTL,
GAPDH, TUBG1, RPL31, DHX15, ELL, RPL7A, CTDP1, URI1, CRNKL1, UBE2I, RPL35, SDHB, CTPS1, COPS5, CPSF4, GNL2, DDX41, WDR7, NOC3L, SNAPC5, IPO11, IMP4, POLR2D, POLD1, POLR2C,
HEATR1, EIF5, WDR74, DYNC1H1, DDX10, GINS4, KRR1, YJU2, RPS14, FCF1, NSA2, TIMM10, SNAPC2, TYMS, INTS3, TINF2, MVK, ATP6V1A, NAE1, ABCE1, MCM7, PTPN23, TAF1C, SLC39A7, ZNF830,
RBM25, LONP1, NOL10, USP5, DDX47, RPN1, MIS18A, BRD4, RPLP2, NOP10, SNAP23, SNAPC3, PSMC5, PDCD11, VARS1, PCBP1, SLU7, ALG2, NPLOC4, YKT6, CDC42, CWC22, RACGAP1, POLR1B, WDR3,
LSM7, SNRNP25, RPS18, GTF2A2, PSMB7, RNMT, ILF2, EMC3, RPS3, NOL9, VPS28, CENATAC, ORC6, KIF18A, PDCD2, RPS25, PES1, PPP4C, PPP6C, COPE, IPO13, RPS24, RIC1, NUTF2, UBA2,
SBNO1, WNK1, TICRR, ZNHIT2, ELP5, RPA3, TONSL, SNW1, NLE1, SRSF1, AP2M1, RPA2, GTPBP4, KIF23, PKM, ARL2, SSRP1, EIF2B1, SPC25, NFS1, PCBP2, WDR77, RPS28, WDR73, COPS3,
TRIAP1, CNIH4, NOP2, CPSF3, GTF2E1, RANGAP1, PCID2, ANAPC2, SYMPK, SNRNP35, PIK3C3, ATR, UTP20, GPN3, RAB6A, GARS1, RPS5, RAE1, PRMT5, CIAO1, POLR2K, EXOSC10, RPP40, CHAF1A, TOMM40,
NUS1, SF3B1, H3C15, RPF2, ACTR2, CDC37, NELFB, XRN2, ILF3, BORA, GRB2, DDX42, LSM3, SAP30BP, PPP1R8, INTS1, SRRM1, SNRNP27, WARS1, PLK4, PSMD2, MCM6, TTC4, RAB10, PSMG2,
NOB1, AFG2B, RSL1D1, WDR5, TARDBP, CKAP5, UBA3, AHCTF1, ALG14, CHERP, SF3A3, RPL23A, EIF2B2, TLN1, MCM4, BRIX1, XPO5, RPAP1, RPP14, TTK, NUP160, SHQ1, SNRPB2, FNTB, IMP3,
TKT, PPP1R10, MED17, EIF3B, CCT2, DPH3, CUL2, INTS4, RPL26, PRPF6, SASS6, PMPCB, CDIPT, PAM16, EPRS1, PSMG3, TOP3A, CDC6, PPAN, YARS2, SNF8, EEF1A1, HINFP, NOP56, DAD1,
AP2S1, METTL14, EIF3E, NAPA, RPL13, COPZ1, SNRNP70, NRBP1, HYOU1, NUP205, SPRTN, EXOSC5, TRAPPC4, EXOSC4, DMAP1, CCNA2, TMA16, POLR1E, PHB1, PSMC1, SRP14, HSPE1, RMP64, HAUS1, CDT1,
HSPA5, TOMM22, RPL27A, NIFK, SUPT5H, GNB1L, INCENP, DCTN5, ST20-MTHFS, RPL38, INTS5, ANAPC4, GRWD1, DARS1, INTS7, HAUS5, NRF1, SART3, TSPYL5, HMGCS1, SYF2, ACTR8, NOL6, MRTO4, MED26,
RAD21, CUL1, WDHD1, UBE2N, RIOK2, WDR75, RPE, DHFR, PSMC6, ERCC2, CACTIN, HDAC3, MCM3AP, SENP6, RAC1, MED18, PAF1, EMC7, EIF5A, SGO1, NAA15, TAF7, SLC7A6OS, ELP6, TAF5,
DDX20, PSMG1, RFC5, TRAPPC11, TBCC, RIOK1, DCTN6, TRAPPC8, RPP30, RBM19, SUPT16H, GFPT1, RPS15, UPF1, PRPF4, SMC3, PSMD1, NSMCE1, CPSF2, NHLRC2, SON, AQR, HMGCR, PPP1R11, PSMD11,
CIAO2B, PSMC2, TUBGCP4, FOXD4, NCAPH2, LTV1, YPEL5, CMTR1, CCT8, KIN, RRP1, MYH9, SKP1, PFN1, PABPN1, SAP18, CAD, PWP1, THOC5, ARCN1, NOC4L, PSMB5, NOP9, RPS27A, RFT1,
PPIE, PPA1, BANF1, NCAPD3, GSPT1, AK6, PAXBP1, GPS1, PKMYT1, KRI1, PABPC1, FBXO5, POLR1H, PYROXD1, POLR2H, CCNH, KANSL3, ZBTB11, HNRNPL, SF3B2, CRKL, NCKAP1, NAT10, DHPS, MED9,
LETM1, SRP68, RPTOR, TBCD, MIS18BP1, SUGP1, MNAT1, RBBP5, CENPT, PMF1, TAF2, UFD1, RBM39, RRS1, SNAPC4, CFLAR, HNRNPC, TPX2, NVL, NXF1, PRPF3, POLR2F, MED6, GTF2H4, LARS1,
NCAPG2, PHB2, FARSA, DHODH, NDOR1, LSM4, SYS1, VPS18, RTCB, PPP1R2, RPL37A, ABCF1, NUP62, JAZF1, UMPS, ATP6V1C1, UFM1, AFG3L2, ELP3, NRDE2, TAMM41, NOP16, ESF1, EXOSC6, PHAX,
CTNNB1, ZNF559, PPP2CA, DDOST, MVD, BMS1, EFL1, ZMAT5, RBBP4, HSPD1, SNRPD3, CYCS, VPS13D, ILK, TPI1, EBNA1BP2, GMPPB, RBBP8, ELP1, CHCHD4, IPO7, ANAPC15, DDX51, ESS2, HNRNPM,
IARS2, DNAAF10, EXOC3, RBM28, WDR70, DR1, BCAR1, BRAT1, XRCC5, U2SURP, UBAP1, EMC1, NUDC, IMPDH2, EXOSC2, PPP1R7, GEMIN6, LSM6, SKA3, SPDL1, CCND1, AQP7, PELO, PTPA, RARS1,
TSG101, CDCA5, MMS19, UQCRH, IPO9, MAD2L1, WTAP, SMG1, MCM3, ACTB, H2BC11, VPS41, POLA2, SRSF11, PSMB1, NOP14, LSM5, CCAR1, VPS33A, TEX10, HSPE1-MOB4, CCNK, SRFBP1, AHCY, FAF2,
RBM17, BANP, PRPF40A, ACTR1A, DDX6, ANKRD20A2P, EP400, TRAPPC5, RRN3, CENPH, PSMC4, ARHGEF7, RPS23, GTF3C6, ANAPC5, ANAPC1, DDX24, GINS3, RPS12, MAD2L2, GEMIN4, COPG1, SEM1, UBR4, STX5,
UBA5, GRPEL1, RPAP2, SMN2, MRPS21, CCT5, GET3, SDHA, NUP98, NFYC, PGS1, THOC3, RPL15, ZNF207, GTF3A, EIF3M, MED24, EAF1, PREB, RCL1, TTI1, VMA22, ROMO1, CDC40, RPS3A,
EIF4G1, HAUS6, UPF2, SMC4, SMG5, AURKA, PDAP1, VPS51, HMGN2, ATIC, SNRNP40, OIP5, CINP, SLC25A3, MED22, GNL3, UBIAD1, MED20, KAT8, NUP107, MRPL21, MAU2, HGS, MIS12, SLC4A7,
RPL36, RRP7A, PGM3, POLR3C, CIAPIN1, PI4KA, CCDC174, SRP72, LCMT1, USP8, POLR1F, PPIL1, ATP6V1E1, SMC6, GTF2E2, EIF6, PCF11, DCTN3, CCT6A, RAD51, NUP88, STIL, LSG1, UROD, TELO2,
COPS4, CMPK1, GET1, FERMT1, TXNL4B, TERF2, SUMO2, INTS2, ELAC2, HNRNPU, RMI1, DDX11, ANAPC13, UTP3, NHP2, SRP9, ALG1, EEF1G, DOCK5, KRABD5, UTP18, SNUPN, RFC4, MAT2A, SNIP1,
THAP1, RAD9A, ZSCAN20, VIRMA, POLD2, ENO1, POTEG, TOE1, TSEN2, SLC7A5, EIF4E, BOP1, UBE2L3, EXOSC7, RFK, EFR3A, TIPARP, ANKRD49, TIMM44, NUP214, TTI2, ARMC7, KTI12, SEC61G, RABIF,
INTS8, TUBGCP3, MED23, TOPBP1, PGAM1, TEN1, PPAT, AFG2A, RPAP3, SCFD1, RAD17, POP1, TRMT5, OGDH, EIF4B, SGF29, DDX18, DHX16, RBBP6, CDK11A, RBMXL1, RBM42, NOL8, POLR3D, AGAP6,
DCTN2, TUBGCP5, CNOT1, PFAS, GBF1, PSMD12, FPGS, GTF2H1, METTL3, DICER1, RTTN, TPR, GART, UBA52, USPL1, NOL11, TGS1, FAM25G, PPIL4, CHORDC1, MFAP1, EIF2B4, COPS8, MED19, TTC1,
NUBP2, FAM86B1, ATRIP, RPL34, TBCA, WDR46, ATF4, CEBPZ, ZCRB1, ARPC4, ZNHIT3, ZNF492, TPRKB, CENPA, HIRA, DRAP1, LCE1C, MED7, ELP2, NDE1, TMEM258, RAD51D, ORC5, URM1, TBC1D3B,
MARS2, HYPK, RPLP1, FEN1, EIF1, NPAT, OSTC, THOC1, SF3B6, MPHOSPH10, TIPIN, EIF3F, ACTR6, EXOSC3, EIF2B5, MYBBP1A, CYB5R4, COX7C, RPL17-C18orf32, PAICS, RARS2, RRP15, SUPV3L1, NOL12, TAF8,
SETD1A, RGP1, MSTO1, ATP6V1H, CYC1, MEPCE, TAF1B, NUP35, RTRAF, TARS2, NAA35, STRN, RGPD6, TMED7, CEP131, CTNNBL1, GTF3C5, PLA2G10, SRRT, COG3, USP37, NCAPD2, CHMP5, DOHH, CSTF1,
DIS3, SDHD, UTP23, CPSF6, THG1L, CDH1, IFITM2, HSP90B1, VMA12, CEP192, CCDC86, DDX39B, BTF3, SNRNP48, NBEAL1, NAMPT, DNAJC8, MRPL33, NOL7, TSEN54, PPARGC1B, SINHCAF, YJU2B, SPCS3, BDP1,
RTF2, RPF1, NFYB, COASY, NCAPH, OR1J1, SLC25A26, ACTR10, WDR26, DCTN4, CDK2, TCF7L2, PIK3R4, INTS14, MRPS23, NSMCE2, UBC, NUP153, STRAP, ZCCHC9, LIMS1, PLRG1, RHOA, GLE1, GALP,
H2BC13, YEATS4, SDHC, TERF1, ZNF574, EPN3, GTF3C2, ITGA3, GNPNAT1, RPS2, POT1, CHMP3, TFIP11, FDPS, FIP1L1, CCNB1, YEATS2, HAMP, HJURP, GTF2H2C, SFSWAP, RPL6, NDUFS5, RBM48, ARGLU1,
LRRC37A3, CDC73, GLS, TICAM2, PLEKHG3, UTP11, GTF3C1, SRP19, PPME1, GLRX5, RPL28, RBM18, UQCRFS1, TBL1XR1, BARD1, BRF1, DDX46, TBL3, NUP155, ATP6V1D, GJA3, POLR3E, UFL1, CHCHD1, SDAD1,
WDR1, TPT1, TOMM20, CYFIP1, DDX23, GTF2F2, CLSPN, LSM11, GEMIN7, DLD, OTOP1, NOP53, FMC1-LUC7L2, TSEN34, PSMD8, TIMM9, XRCC3, ZC3H18, VRK1, RPN2, CHGA, NOPCHAP1, FBXW11, NSMCE3, SARS2,
CCNC, ZBTB35, DHX36, GTF3C4, GOLGA6A, SPTSSA, ADSS2, HSCB, MRPL45, CFL1, SUGT1, KLC2, MAGOH, SLC7A1, PNN, SMG6, RHEB, SPCS2, GTF2H3, NDUFAB1, PPY, C9orf78, POU5F1B, OR5K2, ZNF676,
SKA1, PTBP1, KNL1, EXOC4, UBE2C, CTC1, TUBA1C, KAT5, ARPC3, SART1, LSM10, LENG8, WSCD2, H2BC4, UQCRC2, VPS35, RPS7, NMT1, SURF6, MYO1H, GFM1, TADA3, WDR48, MRPL57, AARS2,
BCAS2, SRPRB, OR4F4, TRAIP, CSTF3, UTP25, NUBP1, RNPS1, ORC4, FNBP4, AKIRIN2, GPX4, FAM32A, RAD51C, KANSL1, PPRC1, GTF2A1, HARS2, MRPL10, PSME1, ITGB1, DSCR4, TAF10, CTU2, EIF3D,
RUMY2, MRPS6, PPP6R3, HAUS8, ZNF254, NAA20, TMED8, DLST, VPS16, ORC3, SEC16A, ZNF217, CPOX, MRPL39, RANBP2, RNF4, SMC5, SEPHS2, NUCLEOLIN, MOCS3, MRPL15, NUCB1, EARS2, SP2, ZMYND8,
ETFB, TUBGCP6, BRK1, SPDYE1, PNPT1, MRPL4, TTC7A, ZNHIT6, C19orf53, NUDT4, OR7A17, BCLAF1, CHMP1A, USP7, COX17, EWSR1, IFITM3, DSN1, REV3L, EMC4, PFDN1, TEDC1, IDH3A, TRMT6, EEF2KMT,
CTR9, TFDP1, HAUS3, CAMLG, METAP2, CWC27, SLC7A8, RPL36AL, PDCL, CFAP20, MED27, MGAT1, TOP1, ZNG1B, E4F1, EXOC2, TUBB8, FGF10, SCAP, BRCA2, SMNDC1, ORC1, UTP6, CEP152, GTF2F1,
DDX5, FOSL1, MRGBP, SMARCA5, PDPK1, MRPL16, MED28, METAP1, PARS2, GPI, RBIS, TRIT1, LIN52, CEP43, ERCC3, MRPL55, INTS6, COG2, ISG20L2, SKIC8, YBX1, CNN2, KRTAP5-7, BRCA1, AAMP,
MED21, PARD6B, KRT10, COPS2, MRPL38, RPSA, NELFA, MRPL43, DDX59, ACIN1, ZBTB17, PMM2, MLST8, CDC26, PNKP, ADAT3, UBE2H, PNISR, RPS27, MRPS22, PCYT1A, PPIA, CAND1, NPM1, TEAD1,
DLG5, KCMF1, GSDMA, LENG1, DDX19B, NOC2L, GFER, METTL1, GOSR2, QRSL1, DIMT1, OR2T3, PPP2R3C, INTS15, ADAT2, ATP5F1D, TSLIG3B, EIF5B, MRPS11, GTF2H2, FARS2, MYADM, BUB1, CDC25B, KRTAP4-2,
TAF13, NAA25, SYT1, H2BC14, EXOC1, 729574, EIF3H, TPP2, KIF18B, ASH1L, RTF1, CENPC, MRPS27, ANLN, DCLRE1B, TMX2, MRPL49, ISCA2, MRPL14, EEF1B2, EDC4, RCOR1, RPP38, GOLGA8K, PPP1CB,
CEP85, CTNNA1, PIP5K1A, IPO5, H2AC20, CAP1, DAP3, SCD, SIN3A, KRT18, TNFAIP2, SDHAF2, DNAJA3, CRLS1, KANSL2, CHLSN, FGFR1OP2, OR7D4, ARID3A, MRPL12, POGZ, RBAK-RBAKDN, IFT70A, COX6C, HNRNPH1,
CTNND1, SEC61B, NDC1, YAE1, C3orf38, PPIL2, USP39, OR2T4, MTRNR2L1, DNAJC9, TCOF1, FNTA, RPIA, FDXR, ELOC, NUMA1, MRPS35, NPEPPS, RPL7L1, PRP4K, DNAJB6, INS, FOXM1, OR8D1, PSD4,
PPAN-P2RY11, CCDC59, DDX52, NELFE, ALDH18A1, PHF12, OST4, NBPF3, ITGB7, SRF, MED10, ARPC2, NUP54, RPL29, PTCD3, LIAS, NUP50, DNMT1, CWC25, LRRC37B, EXOC5, IRF2BP2, STT3A, VPS4B, UQCRB,
VPS29, TIPRL, ANAPC10, MBTPS1, FXN, URB2, STX18, CHMP4B, MRPL54, SP1, MRPL13, NASP, NOM1, NPHS1, SSBP3, NPIPA1, MRPS14, ZNG1C, SLC1A5, ZFP90, H3C13, ZFP36L1, MOG, NUDCD3, POP4,
MRPL53, VPS52, ACTR3, GAK, ZNF407, KLF5, OR1D2, NR2C2AP, TFB2M, RNF20, NKAPD1, VARS2, SRCAP, TIMM29, FTSJ3, SOD2, PKN2, ZNF728, LIN9, HAUS4, CSNK1A1, ATP5MF, SAP130, MSL1, DOLK,
ASB4, RRAGC, SLC3A2, NDUFA11, PPP1CA, RNF14, MRPL27, PDCD6, CFD, MRPS12, HNF1B, RCC1L, DNTTIP2, CNOT9, DDX19A, FH, ZNF442, AHCYL1, COQ4, UQCRC1, OR6F1, EMC6, BRPF1, ALG1L1P, POP7,
CFDP1, INTS13, MRPS16, NSL1, ZNF236, TRA2B, HECTD1, PABPN1L, THAP12, DBF4, JMJD6, CXXC1, BCL2L1, HLA-C, MTHFD1, WWTR1, CLASRP, AATF, CNOT2, MRPS5, SET, COX5B, DNLZ, C1QTNF4, MRPS18B,
MED29, KIF14, MRPS24, DDX1, MRPL34, GOLGA8R, DENR, GOLGA6L6, TAF1D, SPATA31A6, COX5A, IYD, TIMM13, XRCC2, MRPL2, DHFR2, CRIPTO, CPNE7, POLRMT, DCTN1, WDR33, MKNK1, BAP1, ICE1, PXN,
ACTR1B, EIF2S2, HOXD13, AASDHPPT, SULT1E1, BRD8, DLG1, KMT2D, TUBA1A, GGTLC2, WDR24, CBX1, ARFRP1, SLC35B1, LSM12, FIS1, INTS10, ACHE, OR7A10, TAF1A, TAF3, H2AC12, THAP11, TSFM, MRPS25,
PIK3CA, MAEA, EXOC7, TGFBR1, ODR4, MRPS18A, KLHL11, MCMBP, EXOC8, RIC8A, CBLL1, DPH1, ACACA, STX4, SMARCB1, SARNP, SEC63, SSB, AMD1, CMIP, LSP1, OR4S1, ANKRD17, BHMT2, CDK4,
SCYL1, MED16, H2BC6, MRPL18, YY1, RPRD1B, MFN2, MRPL32, NDUFS1, PYM1, SLC35G6, SRSF10, INTS12, STN1, PPP1R15B, PEX1, UBXN4, TBP, MRPS10, RRP9, ANKRD11, NOLC1, AGAP5, BTF3L4, CTDNEP1,
SNRPA, KCTD10, TMEM184A, TUBE1, TM2D1, NBPF11, ZNF253, SDC1, VEZT, TIMM23, ZFC3H1, JUNB, ZNF14, MRPL22, SPTLC1, CDK6, RNF8, RPL30, FCHO2, HEMK2, CERS2, ICE2, HAPLN2, DYNLL1, VPS72,
ZBTB7B, GGNBP2, NOTCH2NLA, EMC2, MRPL20, H2AC13, BRD2, COG4, WBP1L, WDR25, VMP1, OR8A1, BCS1L, PSTK, PTPMT1, GOLGA8N, TP53RK, CSDE1, CENPE, UBE2Z, GATAD2A, PRDM10, TBCE, ABT1, FSAF1,
HEATR3, PDE4DIP, ZBTB7A, RFFL, KIF2C, NDUFB7, TSLIG1, FOXD4L6, DDX21, HMGB1, NAGLU, MTPAP, CCT7, ZNF284, CDAN1, OR2M3, COA7, PAK2, EGFR, MIMS1, ARF1, UFSP2, H2AC4, TMSB10, GYS1,
GABPA, BTAF1, WDR4, FASTKD5, MATR3, HOXA13, OLFML3, ARRB1, EEFSEC, ING3, PDCD5, NDUFB10, UNC45A, DDX27, TEDC2, ATP6V0D1, SUPT4H1, TAF6L, TAF12, MST1, MPRIP, ZNF687, LPAR2, DHX9, DCPS,
MRPS7, ST20, LAMTOR4, ZC3H8, NAF1, NDUFS2, MRPL36, BAK1, PDCD7, MRE11, MRPL37, MEX3A, EIPR1, H2AC14, TUBD1, TGFB1I1, TCERG1, ACO2, YAP1, SLC39A5, ZNF317, MED25, USP10, ZFP69B, WDR36,
PPM1E, MRPL28, RPL35A, NELFCD, EXOSC1, ABCG1, MCRS1, LARS2, TSC22D2, UBQLN4, NDUFB4, SMURF2, MRPS26, PPP4R2, DDRGK1, PNO1, SCAF1, OR2T5, RNF40, MYBL2, TUBA3D, RSRC2, SYT5, SETD2, NUP37,
FLII, RSU1, RBX1, VPS4A, SSBP1, NSRP1, SMUG1, DPH5, KCNC3, SLBP, LINC03124, LIPT1, CSNK2A1, SRRM2, H2AC6, ZNF692, UBE2D3, BUD13, STIMATE-MUSTN1, MEAF6, SRPRA, MAPKAP1, ATP5F1B, GRHL2, PALB2,
MRPL30, OR4C6, KDM2A, PMVK, ARF4, TNNT2, CHTF8, MRPS9, CWF19L2, EGLN2, RPL41, MRPL35, DROSHA, RPS19BP1, EIF3J, TNPO1, OR4E2, UQCRQ, PCDH1, ZNF468, LSM14A, H2BC3, SKP2, NDUFB3, DHX38,
KRTAP9-4, SPDYE2, COX15, HCRTR1, CHTOP, BNIP1, H2BC7, PCNT, NACA2, CLDND1, CHMP7, PC, PRRC2A, OR4N2, PTK2, CADM4, CLK2, ISCA1, NOS1AP, H3-3A, PPHLN1, C17orf58, GLMN, LRPPRC, ELOA3BP,
FKBPL, POLR1G, ZC3H3, UBE2Q1, LEO1, SEPHS1, MRPS34, RPS10, RTEL1, SP3, ATXN7L3, SPRR2G, BTBD9, ZNF816-ZNF321P, CMKLR1, OR4A47, LURAP1L, PRODH2, NAPG, CORO7-PAM16, SPTLC2, REV1, MAP3K2, RAC3, SLC38A7,
OR51E1, SMAGP, ECT2L, CR1L, PTMA, CTAGE9, ZNF202, BCAN, FAM133B, GLTPD2, RNASEK, RPS21, SEPTIN9, OR4M2, DDA1, MTRNR2L6, RANBP3, SLC39A10, TMEM132A, ACLY, OR1E2, SRSF6, SGSM2, TJP1, FKBP3,
MTRNR2L8, DNM1L, DPY19L2, RICTOR, MTR, EGLN1, SHLD1, ERICH6B, ZNF382, KGD4, HEXIM1, CEP68, LIN54, GRAMD1A, CENPS, FDX1, PSG8, DTX2, GOLGA6L1, TMEM201, SGPP1, TIMM22, CCDC144NL, MRPS2, SLC25A19,
PTCD1, TTF1, COX10, HSPA14, COG1, EXOSC9, ARGFX, PRR22, ESRRA, NDUFA8, PRORP, CCDC159, SAMM50, EDAR, MED31, RHOQ, GOLGA6L10, HSF1, PRKRIP1, KDM8, PDS5A, OR2T29, PRPF39, GCN1, E2F1,
TWNK, TEAD3, NUCKS1, GNB2, NDUFAF8, HDAC7, GTF3C3, LYZL4, XRN1, SLC16A5, STXBP3, CRYAB, RNF5, TUBB4B, NDUFAF3, PDK2, DNAJC21, HSD17B12, ADRM1, RAD52, TNNT1, PFDN5, UGT2B11, HUS1, TOR2A,
GEMIN2, PEX6, STT3B, PPIAL4G, PCNX3, UNC50, MOB4, EPOP, ZNF763, COX6B1, ZNF512B, PGP, TRPV3, PPIH, SYT15

Screen: Cell-essential genes in Panc 04.03
To identify gene hits at an FDR < 0.05, ORCS estimated FDRs for the CERES Avana dataset using customized gold-standard positive and negative sets of genes. The custom positive set included genes essential in at least 90% of cell lines in both the CERES Avana dataset (PMID:29083409) and the 10 lines included in Bertomeu et al. (PMID:29038160). The custom negative set included genes essential in zero cell lines from one of the two datasets and in <=10% of the other dataset.
Cells: Panc 04.03 (Cancer Cell Line)
Setup: Timecourse, 21 Days
Phenotype: cell proliferation
